# CPC007 HA1E 24H-BRD-K27484191-10.0

Organism: Homo sapiens
Source: Enrichr library LINCS L1000 Chem Pert
Set type: genes differentially expressed after treatment with a drug or compound
Resource: https://clue.io/

Up-regulated or higher (62):
ABI2 ADAM12 AFF1 ALDOC ANK2 AOX1 APOE APOF ARHGAP19 ARHGAP33 ATG12 ATP2A3 BCR BDH2 C1orf116 CA4 CASKIN2 CASP6 CCDC15 CCND2 CD3G CD4 CDV3 CEP104 CMC2
CTF1 CXCL2 CYTH1 DENND3 DLEC1 DPT EI24 FAM149B1 FGFR2 FOXC2 GATA3 GJB3 GRWD1 GYS1 HDAC6 IGHM ITPK1 KAT7 KDM6A KRIT1 LAMP2 NR0B1 NR0B2 NTRK2 ODR4
P4HA2 PRAMEF11 PRPF18 PRY RAD50 RASGRP2 SIRT3 TAF1A TBC1D1 XK ZNF821 ZNF83

Down-regulated or lower (34):
ANO10, AP3D1, APC2, APRT, ARFRP1, ARID1A, ARPP19, ATG3, ATXN7L1, B4GALT7, BNC2, BRF2, C6orf62, CACNB1, CALM1, CCL18, CDK16, CDKN1C, CNOT4, CTDSP1, DRAM1, EIF3G, ERBIN, GCAT, GUF1,
MSX1, MYO1F, NFKBIE, PPIB, PPIC, PPID, STAT5B, VCAN, ZNF10
